Silenced gene: INMT
Species: Homo sapiens
Database: CM4AI KOLF21J CRISPRi Gene Perturbation Atlas, Harmonizome

Up-regulated genes (246):
TAS2R46, OTOP1, IFFO1, PMP2, STMN4, SULT2A1, SLC36A2, EDN2, CEBPZOS, LRRC46, KCNK5, CYP1A2, EREG, ARHGAP24, SLC22A8, CRYGA, AMIGO3, CGNL1, KDM1B, PCDHB1, VAT1, RASSF8, IER3, CGRRF1, IZUMO2,
SSR1, TCF21, MAB21L1, PCDHB11, HMGXB4, ADK, TRPM1, PMP22, CLRN2, DDX1, GDF7, THEM5, CYP2D6, MRPL38, WDR74, VWF, NT5DC4, ACOT12, AKAIN1, ATP2B3, PAX3, TTC3, MRLN, CCDC7, ZNF366,
MC4R, TMPRSS11D, IRGM, FETUB, PATE4, CNGB1, MFNG, HMGCS2, MEIOSIN, SHISA3, GCM2, PHTF1, NXPE1, PIGZ, JAML, ABCD2, METTL17, CSAG3, SIM2, ANXA2R, NGDN, PRG2, DDI1, PRAP1, ADAMTSL2,
TIGD3, ABCA13, CXCR6, TMPRSS11E, LY6S, HTR2A, CPSF4L, EIF3CL, FFAR4, SCNN1G, OR1A1, GNA15, TMEM244, APOBEC4, NSG1, TDRD9, GUCY2D, TMEM120B, GNL1, MAB21L2, PTH1R, TRPM5, KCNC2, IRX1, DDX46,
ZC3H12D, TMOD4, ACSM2A, ABCA4, OR1L6, SOX14, GDF9, WDR87, WFDC11, TTC24, HAVCR1, OR4M2, ADI1, SMYD1, MUC13, NPBWR1, MS4A12, SLC22A5, LYZL6, CATSPERD, SLC22A24, S100A13, SLC2A5, IL21, GHRH,
DAPL1, GSC, ACP4, ULBP1, LRRC70, SPATA9, MOBP, OR9H1, SERPINB3, SRL, COLEC10, TMEM271, RD3, ACTL8, NFYC, VPS13D, SACK1A, BPIFC, HNF4A, PPP1R3C, SMIM17, TUT4, EZHIP, KLRF2, RGPD3,
TAS2R9, TBC1D12, TAS2R19, ZNF664, KCTD4, C4orf50, VKORC1L1, OR52E4, LCNL1, MAGEC3, KLB, ZFYVE28, OR52H1, NXNL1, MYBPHL, ZNF214, IFIT1B, TTR, KCNA6, GNAT1, IL36R, CPA5, CACNG3, NLRP4, MYPN,
IDI2, NEUROD4, CBLIF, SRMS, GARS1, B3GNT6, RANBP3L, C19orf67, OR10H1, RETN, UNC5C, NPPB, GPBP1L1, CETN3, LY96, ARF6, LY6G6C, PCDHGA3, COX4I2, CTXN2, CACNA1S, LAMP5, SOX18, ARL13A, DQX1,
SCIN, VWA3B, THEM6, MYBPC1, ERCC1, LAPTM5, CDCP2, WFDC6, TCP1, MSH5, GPR150, CSE1L, SCIMP, CAMK2A, UBE2U, SMIM45, GGT5, CAMKV, KISS1, NSRP1, GC, HAT1, LIMS1, CLEC2A, RASSF10,
DPEP2NB, GPR151, ACAP1, ODF1, MPZ, VSIG10L2, PLET1, ANKRD33, BHMT, BIRC7, CLEC17A, TASOR, CTNNBL1, C17orf113, FAM117B, C1QTNF9B, HAO2, AQP4, STING1, BIN2, PKD2L1
